Organism: Homo sapiens
Source: Enrichr library LINCS L1000 Chem Pert
Set type: genes differentially expressed after treatment with a drug or compound
Resource: https://clue.io/

Up-regulated or higher (64):
- BBS4 (Bardet-Biedl syndrome 4)
- CDHR1 (cadherin related family member 1)
- MPIG6B (megakaryocyte and platelet inhibitory receptor G6b)
- SYNGR3 (synaptogyrin 3)
- EPOR (erythropoietin receptor)
- C6orf62 (chromosome 6 open reading frame 62)
- COL1A1 (collagen type I alpha 1 chain)
- DYNC1LI1 (dynein cytoplasmic 1 light intermediate chain 1)
- CA5BP1 (carbonic anhydrase 5B pseudogene 1)
- FN1 (fibronectin 1)
- HEBP1 (heme binding protein 1)
- P4HTM (prolyl 4-hydroxylase, transmembrane)
- CYP2R1 (cytochrome P450 family 2 subfamily R member 1)
- PUDP (pseudouridine 5'-phosphatase)
- PTK2B (protein tyrosine kinase 2 beta)
- AMZ2 (archaelysin family metallopeptidase 2)
- ANKRD12 (ankyrin repeat domain 12)
- BNC2 (basonuclin zinc finger protein 2)
- NREP (neuronal regeneration related protein)
- CACFD1 (calcium channel flower domain containing 1)
- ERLIN1 (ER lipid raft associated 1)
- HLTF (helicase like transcription factor)
- AMT (aminomethyltransferase)
- GNAS (GNAS complex locus)
- CCL17 (C-C motif chemokine ligand 17)
- ATP6V0E1 (ATPase H+ transporting V0 subunit e1)
- ABCA1 (ATP binding cassette subfamily A member 1)
- DNASE1L1 (deoxyribonuclease 1 like 1)
- ANKMY1 (ankyrin repeat and MYND domain containing 1)
- GAPDH (glyceraldehyde-3-phosphate dehydrogenase)
- C11orf71 (chromosome 11 open reading frame 71)
- GP2 (glycoprotein 2)
- EDEM3 (ER degradation enhancing alpha-mannosidase like protein 3)
- AURKA (aurora kinase A)
- UBE2C (ubiquitin conjugating enzyme E2 C)
- ANKRA2 (ankyrin repeat family A member 2)
- CDKN2A (cyclin dependent kinase inhibitor 2A)
- ALDOB (aldolase, fructose-bisphosphate B)
- ERAP1 (endoplasmic reticulum aminopeptidase 1)
- CLEC16A (C-type lectin domain containing 16A)
- APOE (apolipoprotein E)
- HLF (HLF transcription factor, PAR bZIP family member)
- PNOC (prepronociceptin)
- CCKBR (cholecystokinin B receptor)
- FNBP1 (formin binding protein 1)
- ADH5 (alcohol dehydrogenase 5 (class III), chi polypeptide)
- EP300 (EP300 lysine acetyltransferase)
- GUCY1B2 (guanylate cyclase 1 soluble subunit beta 2 (pseudogene))
- TMEM258 (transmembrane protein 258)
- CASKIN2 (CASK interacting protein 2)
- GPX2 (glutathione peroxidase 2)
- PPP1R9A (protein phosphatase 1 regulatory subunit 9A)
- SZRD1 (SUZ RNA binding domain containing 1)
- BCAT2 (branched chain amino acid transaminase 2)
- LAP3 (leucine aminopeptidase 3)
- ASXL2 (ASXL transcriptional regulator 2)
- CD81 (CD81 molecule)
- ZNF586 (zinc finger protein 586)
- UBQLN2 (ubiquilin 2)
- MAP4K5 (mitogen-activated protein kinase kinase kinase kinase 5)
- ADRA1A (adrenoceptor alpha 1A)
- MELK (maternal embryonic leucine zipper kinase)
- FAM184A (family with sequence similarity 184 member A)
- CLN3 (CLN3 lysosomal/endosomal transmembrane protein, battenin)

Down-regulated or lower (39):
- TRAPPC6A (trafficking protein particle complex subunit 6A)
- CALM3 (calmodulin 3)
- PPFIBP2 (PPFIB scaffold protein 2)
- CADM4 (cell adhesion molecule 4)
- INTS3 (integrator complex subunit 3)
- EPRS1 (glutamyl-prolyl-tRNA synthetase 1)
- PSMG1 (proteasome assembly chaperone 1)
- ARHGAP33 (Rho GTPase activating protein 33)
- ASPN (asporin)
- BHLHE40 (basic helix-loop-helix family member e40)
- COX7A2 (cytochrome c oxidase subunit 7A2)
- DEFB1 (defensin beta 1)
- ART3 (ADP-ribosyltransferase 3 (inactive))
- HDAC6 (histone deacetylase 6)
- ALG12 (ALG12 alpha-1,6-mannosyltransferase)
- AURKA (aurora kinase A)
- CA4 (carbonic anhydrase 4)
- GRM4 (glutamate metabotropic receptor 4)
- ATP2A3 (ATPase sarcoplasmic/endoplasmic reticulum Ca2+ transporting 3)
- B4GALT4 (beta-1,4-galactosyltransferase 4)
- TACC2 (transforming acidic coiled-coil containing protein 2)
- C2CD2 (C2 calcium dependent domain containing 2)
- ATF1 (activating transcription factor 1)
- AMACR (alpha-methylacyl-CoA racemase)
- FBXO11 (F-box protein 11)
- PPIA (peptidylprolyl isomerase A)
- EIF5A (eukaryotic translation initiation factor 5A)
- LINC01565 (long independently transcribed non-coding RNA 1565)
- HNRNPH3 (heterogeneous nuclear ribonucleoprotein H3)
- DAXX (death domain associated protein)
- FZD1 (frizzled class receptor 1)
- NRIP3 (nuclear receptor interacting protein 3)
- AP2B1 (adaptor related protein complex 2 subunit beta 1)
- RADX (RPA1 related single stranded DNA binding protein, X-linked)
- GPR161 (G protein-coupled receptor 161)
- DHX9 (DExH-box helicase 9)
- TRIM2 (tripartite motif containing 2)
- PDE4DIP (phosphodiesterase 4D interacting protein)
- SPAG7 (sperm associated antigen 7)

Gene set: CPC014 PC3 24H-15-delta prostaglandin j2-10.0
